# LJP007 HEPG2 24H-idelalisib-10

Organism: Homo sapiens
Source: Enrichr library LINCS L1000 Chem Pert
Set type: genes differentially expressed after treatment with a drug or compound
Resource: https://clue.io/

Up-regulated or higher (34):
ACSL5, AKR1C1, AKR1C2, AKR1C3, ALDH1A1, ARMCX6, CA12, CAPN3, CDKN2A, CES1, CYP2B7P, DDC, EML3, EMX2, FZD7, LGR5, LHPP, LPAR1, LTF, MBP, NPC2, OLFM4, OSR2, PCP4, PIK3R1,
RARRES1, RGS2, SIAH2, SRRM2, SYNE3, TGFBR3, VTCN1, WDTC1, WFDC2

Down-regulated or lower (48):
ALOX5 ANXA1 ATF3 BEX4 BMP2 BTG3 C1orf116 CAV2 CD93 CDC50B CHAC1 COL11A1 COL1A2 CXADR CYP4B1 DDIT4 FRZB GPRC5A HSPA13 IFRD2 IGHD IGHM IGKC IGKV1-5 IGKV4-1
IGL INHBA KRT18 MRPL19 MYH10 NEBL NFIB PECAM1 POSTN PSMD4 RGCC RGS5 SCG5 SIK1 SOX4 SPARC SPARCL1 SPON1 THBS1 TM4SF1 TMEM47 UPP1 VCAN
